# CPC013 A375 6H-s1452-10.0

Organism: Homo sapiens
Source: Enrichr library LINCS L1000 Chem Pert
Set type: genes differentially expressed after treatment with a drug or compound
Resource: https://clue.io/

Up-regulated or higher (70):
AASS, ADAMTS7, ADH5, AK2, AMDHD2, ARID5B, ASAH1, ATP5F1D, BBS9, BCKDK, BCL10, BCR, BTF3P11, CACNG5, CALU, CAPRIN1, CARMIL1, CBX3, CCKAR, CCL25, CCR9, CD80, CDK13, CEP76, CERS4,
CLEC4A, CPD, CRBN, CREB1, CRISP1, CSN3, CTF1, CXCR3, CYSLTR2, DDX4, DPYD, DR1, DTNA, EI24, EIF1AX, EPOR, FBXL6, FBXO9, FERRY3, GOLGA2, GORASP2, HAVCR1, HERC6, HOMER2, HSD17B11,
JPT2, LAP3, NABP1, NAXD, NMT1, NOTCH1, NPM1, NR0B1, NR0B2, NR3C1, OGFRL1, OXA1L, P4HA2, PLCE1, PSMA7, PTK2B, RAD50, RBM6, TMCO1, UTP14A

Down-regulated or lower (25):
EVA1B, LHCGR, CACNB1, ATP6V1D, IKBKE, ASF1A, LAMC3, IL17RC, SEC61A2, SNTB2, C6orf62, NOP14-AS1, LBR, LINC00472, ITCH, CHL1, MTERF3, CDC42, CAPN3, PAICS, FLAD1, CALM1, POP4, CAPRIN2, GTF2E1
